Gene set: Selinexor _hTERT-HPNE
Species: Homo sapiens
Database: Harmonizome dataset Tahoe Therapeutics Tahoe 100M Perturbation Atlas
Description: Selinexor perturbation in hTERT-HPNE cell line (Tahoe Therapeutics)
Set type: drug perturbation
Association: gene-drug perturbation associations by differential expression of gene following drug perturbation
Measurement: gene expression by RNA-seq

Increased expression (100):
- FN1 (fibronectin 1)
- CXCL8 (C-X-C motif chemokine ligand 8)
- VIM (vimentin)
- RNF150 (ring finger protein 150)
- INPP4B (inositol polyphosphate-4-phosphatase type II B)
- HMGA2 (high mobility group AT-hook 2)
- HSP90B1 (heat shock protein 90 beta family member 1)
- SOD2 (superoxide dismutase 2)
- FMNL2 (formin like 2)
- SLC5A3 (solute carrier family 5 member 3)
- PCLO (piccolo presynaptic cytomatrix protein)
- XPO1 (exportin 1)
- CEMIP (cell migration inducing hyaluronidase 1)
- JARID2 (jumonji and AT-rich interaction domain containing 2)
- NAMPT (nicotinamide phosphoribosyltransferase)
- ERO1A (endoplasmic reticulum oxidoreductase 1 alpha)
- RND3 (Rho family GTPase 3)
- VMP1 (vacuole membrane protein 1)
- HILPDA (hypoxia inducible lipid droplet associated)
- COL5A2 (collagen type V alpha 2 chain)
- MEF2A (myocyte enhancer factor 2A)
- EEF2 (eukaryotic translation elongation factor 2)
- TNFAIP3 (TNF alpha induced protein 3)
- FRMD6 (FERM domain containing 6)
- MRPS6 (mitochondrial ribosomal protein S6)
- MMP12 (matrix metallopeptidase 12)
- EXT1 (exostosin glycosyltransferase 1)
- SDC4 (syndecan 4)
- DNER (delta/notch like EGF repeat containing)
- RYBP (RING1 and YY1 binding protein)
- IGF2 (insulin like growth factor 2)
- SLC2A3 (solute carrier family 2 member 3)
- OGA (O-GlcNAcase)
- BHLHE40 (basic helix-loop-helix family member e40)
- STAT3 (signal transducer and activator of transcription 3)
- DENND4C (DENN domain containing 4C)
- FAM13A (family with sequence similarity 13 member A)
- FTH1 (ferritin heavy chain 1)
- KIRREL1 (kirre like nephrin family adhesion molecule 1)
- RASA2 (RAS p21 protein activator 2)
- CCNG2 (cyclin G2)
- PCCA (propionyl-CoA carboxylase subunit alpha)
- LOX (lysyl oxidase)
- GNG2 (G protein subunit gamma 2)
- ACVR1 (activin A receptor type 1)
- ARRDC3 (arrestin domain containing 3)
- ABL2 (ABL proto-oncogene 2, non-receptor tyrosine kinase)
- SNX9 (sorting nexin 9)
- NFKBIZ (NFKB inhibitor zeta)
- JUN (Jun proto-oncogene, AP-1 transcription factor subunit)
- PCDH9 (protocadherin 9)
- PBX3 (PBX homeobox 3)
- STARD13 (StAR related lipid transfer domain containing 13)
- MAP4K4 (mitogen-activated protein kinase kinase kinase kinase 4)
- PAPPA (pappalysin 1)
- GPHN (gephyrin)
- PDZRN3 (PDZ domain containing ring finger 3)
- EEF1A1 (eukaryotic translation elongation factor 1 alpha 1)
- RAB7A (RAB7A, member RAS oncogene family)
- NGFR (nerve growth factor receptor)
- PPP1R15A (protein phosphatase 1 regulatory subunit 15A)
- COL8A1 (collagen type VIII alpha 1 chain)
- ARHGAP22 (Rho GTPase activating protein 22)
- FOS (Fos proto-oncogene, AP-1 transcription factor subunit)
- AHNAK (AHNAK nucleoprotein)
- TMEM200A (transmembrane protein 200A)
- GK (glycerol kinase)
- USP53 (ubiquitin specific peptidase 53)
- FOXO3 (forkhead box O3)
- GARRE1 (granule associated Rac and RHOG effector 1)
- ANKRD28 (ankyrin repeat domain 28)
- HSPA4L (heat shock protein family A (Hsp70) member 4 like)
- DUSP10 (dual specificity phosphatase 10)
- ABCA1 (ATP binding cassette subfamily A member 1)
- EPS8 (EGFR pathway substrate 8, signaling adaptor)
- ACVR1C (activin A receptor type 1C)
- KLF7 (KLF transcription factor 7)
- ADAMTS1 (ADAM metallopeptidase with thrombospondin type 1 motif 1)
- EGR1 (early growth response 1)
- MCL1 (MCL1 apoptosis regulator, BCL2 family member)
- RABGAP1L (RAB GTPase activating protein 1 like)
- ELF2 (E74 like ETS transcription factor 2)
- POLR2A (RNA polymerase II subunit A)
- ANTXR2 (ANTXR cell adhesion molecule 2)
- HIVEP2 (HIVEP zinc finger 2)
- TNFRSF10D (TNF receptor superfamily member 10d)
- DOCK6 (dedicator of cytokinesis 6)
- HSPA8 (heat shock protein family A (Hsp70) member 8)
- ARHGAP21 (Rho GTPase activating protein 21)
- ZFP36L1 (ZFP36 like 1 zinc finger CCCH-type)
- GPCPD1 (glycerophosphocholine phosphodiesterase 1)
- FOSL1 (FOS like 1, AP-1 transcription factor subunit)
- YWHAG (tyrosine 3-monooxygenase/tryptophan 5-monooxygenase activation protein gamma)
- FAT1 (FAT atypical cadherin 1)
- PLOD2 (procollagen-lysine,2-oxoglutarate 5-dioxygenase 2)
- GPR176 (G protein-coupled receptor 176)
- PHLDA1 (pleckstrin homology like domain family A member 1)
- FAM162A (family with sequence similarity 162 member A)
- ANO10 (anoctamin 10)
- EMP1 (epithelial membrane protein 1)

Decreased expression (100):
- INHBA (inhibin subunit beta A)
- COL1A1 (collagen type I alpha 1 chain)
- COL6A3 (collagen type VI alpha 3 chain)
- OXR1 (oxidation resistance 1)
- SERPINE1 (serpin family E member 1)
- HLA-B (major histocompatibility complex, class I, B)
- AKAP12 (A-kinase anchoring protein 12)
- ASPH (aspartate beta-hydroxylase)
- UACA (uveal autoantigen with coiled-coil domains and ankyrin repeats)
- SPARC (secreted protein acidic and cysteine rich)
- PRKG1 (protein kinase cGMP-dependent 1)
- ADAMTS6 (ADAM metallopeptidase with thrombospondin type 1 motif 6)
- TMSB10 (thymosin beta 10)
- RPS6 (ribosomal protein S6)
- TPT1 (tumor protein, translationally-controlled 1)
- NALF1 (NALCN channel auxiliary factor 1)
- ADGRB3 (adhesion G protein-coupled receptor B3)
- TFPI (tissue factor pathway inhibitor)
- COL1A2 (collagen type I alpha 2 chain)
- PRSS23 (serine protease 23)
- PRRC2C (proline rich coiled-coil 2C)
- ROBO2 (roundabout guidance receptor 2)
- LIMS1 (LIM zinc finger domain containing 1)
- TIMP1 (TIMP metallopeptidase inhibitor 1)
- MYO10 (myosin X)
- HNRNPA2B1 (heterogeneous nuclear ribonucleoprotein A2/B1)
- EGFR (epidermal growth factor receptor)
- CALM1 (calmodulin 1)
- FRMD4A (FERM domain containing 4A)
- RPL23 (ribosomal protein L23)
- CD59 (CD59 molecule (CD59 blood group))
- ACTG1 (actin gamma 1)
- STC1 (stanniocalcin 1)
- TTC3 (tetratricopeptide repeat domain 3)
- ZEB1 (zinc finger E-box binding homeobox 1)
- VCL (vinculin)
- COL5A3 (collagen type V alpha 3 chain)
- POTEF (POTE ankyrin domain family member F)
- GREM1 (gremlin 1, DAN family BMP antagonist)
- RPL26 (ribosomal protein L26)
- COL6A1 (collagen type VI alpha 1 chain)
- SIPA1L3 (signal induced proliferation associated 1 like 3)
- ADAMTS16 (ADAM metallopeptidase with thrombospondin type 1 motif 16)
- CLTC (clathrin heavy chain)
- AKAP13 (A-kinase anchoring protein 13)
- LOXL2 (lysyl oxidase like 2)
- MED13L (mediator complex subunit 13L)
- RPS19 (ribosomal protein S19)
- FBN1 (fibrillin 1)
- TGFBI (transforming growth factor beta induced)
- CALD1 (caldesmon 1)
- HERC4 (HECT and RLD domain containing E3 ubiquitin protein ligase 4)
- HSP90AA1 (heat shock protein 90 alpha family class A member 1)
- MON2 (MON2 regulator of endosome-to-Golgi trafficking)
- ANKRD12 (ankyrin repeat domain 12)
- RPL37A (ribosomal protein L37a)
- GOLGB1 (golgin B1)
- MARCKS (myristoylated alanine rich protein kinase C substrate)
- CD44 (CD44 molecule (IN blood group))
- NUCKS1 (nuclear casein kinase and cyclin dependent kinase substrate 1)
- ZSWIM6 (zinc finger SWIM-type containing 6)
- RPL34 (ribosomal protein L34)
- RPL11 (ribosomal protein L11)
- GOLGA4 (golgin A4)
- G0S2 (G0/G1 switch 2)
- SEC24D (SEC24 homolog D, COPII component)
- RPL35A (ribosomal protein L35a)
- ASCC3 (activating signal cointegrator 1 complex subunit 3)
- TMF1 (TATA element modulatory factor 1)
- GBE1 (1,4-alpha-glucan branching enzyme 1)
- NBAS (NBAS subunit of NRZ tethering complex)
- RPL9 (ribosomal protein L9)
- SMAD3 (SMAD family member 3)
- PITPNC1 (phosphatidylinositol transfer protein cytoplasmic 1)
- SEMA5A (semaphorin 5A)
- CAV1 (caveolin 1)
- ITGA11 (integrin subunit alpha 11)
- TAX1BP1 (Tax1 binding protein 1)
- YWHAB (tyrosine 3-monooxygenase/tryptophan 5-monooxygenase activation protein beta)
- BNIP3L (BCL2 interacting protein 3 like)
- RTN4 (reticulon 4)
- NUMB (NUMB endocytic adaptor protein)
- MYO9A (myosin IXA)
- RAI14 (retinoic acid induced 14)
- TMEM165 (transmembrane protein 165)
- B2M (beta-2-microglobulin)
- ITGA3 (integrin subunit alpha 3)
- PDE8A (phosphodiesterase 8A)
- SASH1 (SAM and SH3 domain containing 1)
- MYH9 (myosin heavy chain 9)
- TENT5A (terminal nucleotidyltransferase 5A)
- VPS13B (vacuolar protein sorting 13 homolog B)
- DSCAM (DS cell adhesion molecule)
- TAS2R14 (taste 2 receptor member 14)
- HIPK2 (homeodomain interacting protein kinase 2)
- RPS13 (ribosomal protein S13)
- RUNX1 (RUNX family transcription factor 1)
- MBD5 (methyl-CpG binding domain protein 5)
- ZNF292 (zinc finger protein 292)
- ARFGAP3 (ARF GTPase activating protein 3)
